Gene list: CPC009 MCF7 6H-BRD-K45205755-10.0
Species: Homo sapiens
Database: Enrichr library LINCS L1000 Chem Pert
Set type: genes differentially expressed after treatment with a drug or compound
Resource: https://clue.io/

Up-regulated or higher (49):
ABAT, ABCA1, ACAA2, AKAP13, ALDOB, AMPD2, AMZ2, ANKRD12, AP2S1, AP3B1, APMAP, ASGR2, BIRC5, BNC2, BRCA2, CAPZA2, CASKIN2, CCKAR, CD40, CD59, CD81, CDC14B, CDHR1, CENPN, CES1P1,
CLN3, CRBN, CREB1, EP300, EPS15, ERGIC3, HLA-DRA, IFNA2, ITGA2, MBNL2, NUDT7, PODNL1, PTK2B, RHOV, RPL31, SIGLEC8, SLC22A1, SLC38A6, SPICE1, SYNGR3, USP14, ZBTB35, ZXDB, ZXDC

Down-regulated or lower (24):
AKIRIN2-AS1, ANO10, APOE, CCP110, CD7, CFAP68, CLU, COL4A3, CUL4B, DDR2, DHRS2, FTSJ1, FUBP1, GAPDH, GMNN, GPD2, GPR65, IL22RA1, LILRB3, MIA2, MTCL1, PWP1, TAF6, TJAP1
